ZNF555
Homo sapiens, CM4AI KOLF21J CRISPRi Gene Perturbation Atlas, Harmonizome

Up-regulated genes (243):
AGXT, WFDC10A, TRPM7, GPKOW, LSM14B, FCMR, PCP2, SLC4A1, BEST2, MGP, PLPPR4, HSD11B1, CD28, MYOT, H3C13, CTSF, TBPL2, FGFBP3, ABCB11, ALPK3, NEU4, PRTN3, SHE, NAT16, GATA2,
RAET1E, CTRC, KANK2, FBLN7, PCARE, ASCL1, NUTM2G, CACNA1S, GPR151, PTPN20, NKX2-6, RNASE4, LDHC, CARD18, OR52N5, POLR2J, RHOXF2, DEFB119, MYDGF, ACKR2, SUPT20H, CSGALNACT1, TRIM50, OR2A25, COMMD3,
CNIH1, BATF3, CA7, MEIS1, HGD, ATP5MGL, PODNL1, MAEL, OR10AG1, CIB3, RFPL3, MORN5, MRPL19, LCN10, CCDC149, CMTM2, OOSP1, TMEM100, HMGXB3, NDRG1, ANKS4B, KCNK9, DHRS7C, TTC9B, SARDH,
B3GALT4, ELAVL4, ADAMTS10, EIF2S2, PRAP1, NXF3, TLNRD1, DOCK11, COX7B2, NARS1, SIX6, ENTHD1, CFAP97D2, NR4A3, KIN, JOSD2, KRT24, TMEM185A, NNMT, PCDHA7, CD69, SPN, MAP3K6, TTC32, ITIH1,
PSD2, LRIG3, ANKRD62, GOLGA7B, BMPR1B, TIMD4, BTK, TMEM179, ACTN4, TNFRSF9, CCDC116, SMCO1, EFEMP1, OR52H1, SLC6A20, CYTH4, EPN3, BCL2L15, TEX36, DKK1, RAB36, ITGB3, C3AR1, HSPB7, FAM153A,
CIMIP7, RNF182, PTCHD3, TGM7, TPBGL, IFT70A, CYP26B1, GPR26, MCHR1, STING1, EME1, NLRP3, TM7SF3, PROC, SLC16A14, DACT2, CRK, NACA2, C2orf78, LY96, SPAAR, SPEGNB, CPPED1, CRTAM, CCDC177,
C4orf46, GAN, WDR64, BLOC1S4, HEATR5A, USP13, PSKH2, VWCE, MYOZ2, GSTA2, EVPLL, IL2RA, COX7A2L, ELAC2, MYO7B, QSOX2, CD300LF, C22orf42, ANKRD30B, CXCL1, DCUN1D1, KCNJ1, SHCBP1L, TYRP1, SMIM32,
CLPTM1L, AMER3, WNT7B, EFR3A, RP1, CEP19, ASB5, IHO1, LCN8, TRDN, FFAR1, FKBP1C, OR6J1, GH1, ADGRF3, SKOR2, EMCN, GJA9, LACTB, C6orf118, HTR4, ADAMTS19, SYTL4, AADACL3, TNFSF15,
BIN2, DOT1L, STAB1, PLGLB1, SPNS3, GIPC3, SLC17A3, PTPRK, FPR1, ARID2, VAT1L, ARGFX, FLRT1, CAMK2G, CSAG2, CD200, SCMH1, PEAR1, HRCT1, PHACTR1, HBA1, KMO, TNIP3, TCEA3, PMIS2,
PFKFB1, LAMP3, ESX1, EFNA3, CEACAM16, GJB5, LGALS2, KLHL6, TCEA2, C21orf58, TBX15, SLC30A2, ROPN1, PCDHGA2, OR2J1, CCDC198, TIGIT, HPCAL4
